# CPC014 SKB 24H-s1095-10.0

Organism: Homo sapiens
Source: Enrichr library LINCS L1000 Chem Pert
Set type: genes differentially expressed after treatment with a drug or compound
Resource: https://clue.io/

Up-regulated or higher (6):
- KLHL26 (kelch like family member 26)
- ZNF862 (zinc finger protein 862)
- CYFIP1 (cytoplasmic FMR1 interacting protein 1)
- GPRASP3 (G protein-coupled receptor associated sorting protein family member 3)
- GRTP1 (growth hormone regulated TBC protein 1)
- CCND2 (cyclin D2)

Down-regulated or lower (10):
- ABCE1 (ATP binding cassette subfamily E member 1)
- ACVR1 (activin A receptor type 1)
- ADSL (adenylosuccinate lyase)
- ATMIN (ATM interactor)
- BHLHE40 (basic helix-loop-helix family member e40)
- CDC45 (cell division cycle 45)
- ENTREP3 (endosomal transmembrane epsin interactor 3)
- IQGAP1 (IQ motif containing GTPase activating protein 1)
- KBTBD2 (kelch repeat and BTB domain containing 2)
- PRKAR1B (protein kinase cAMP-dependent type I regulatory subunit beta)
